CA-72-JV60_10uM
Homo sapiens, Harmonizome dataset NIBR DRUG-seq U2OS MoA Box Gene Expression Profiles

Dose=10uM, Benzamidine targeting PLG (Novartis, 2332)

Link: https://pubchem.ncbi.nlm.nih.gov/compound/2332
Set type: drug perturbation
Association: gene-drug perturbation associations by differential expression of gene following drug perturbation
Measurement: gene expression by RNA-seq

Increased expression (6):
- SLC12A7 (solute carrier family 12 member 7)
- IFI27L2 (interferon alpha inducible protein 27 like 2)
- CDK15 (cyclin dependent kinase 15)
- LCMT1 (leucine carboxyl methyltransferase 1)
- CXCL14 (C-X-C motif chemokine ligand 14)
- PRR14 (proline rich 14)

Decreased expression (42):
PPP3CA TANGO2 SYT12 RAB29 RPS6KB2 TNFRSF10B DUSP8 SLC25A22 RUSC2 MAD2L1BP OGDH PHAX EXT1 DPP9 FJX1 PDLIM2 TARDBP TXNL4A NDUFAF8 CDV3 AUTS2 YBX3 MGLL DPH2 VRK3
TFAM INPPL1 SAMHD1 EIF2B3 CRABP2 PTK2 ST20-MTHFS TTC5 TESK1 RCN1 FRMD6 PTRH2 MCUR1 GANAB GADD45A EBNA1BP2 RBM12
